Organism: Homo sapiens
Source: Harmonizome dataset LINCS L1000 CMAP Signatures of Differentially Expressed Genes for Small Molecules
Set type: small molecule perturbation
Association: gene-small molecule associations by differential expression of gene following small molecule perturbation
Measurement: gene expression by L1000 assay

Increased expression (57):
1060P11.3, ADIRF, ARMCX2, CAV1, CCND3, CD40, CD9, CDC50B, CDH1, CDK14, CEBPD, CTBP2, DENND1B, DIO1, EZR, FBXL5, FTH1, GALNT3, GAS6, GREM1, H1-2, H2BC8, HBB, HSPA2, IQGAP1,
IRAG2, IVNS1ABP, LPAR2, LRP2, MAP7, MSLN, NR1H2, PIK3CA, PLPP3, RCBTB2, S100A6, S100A8, SCGB1D2, SCGB2A1, SCGB2A2, SERINC5, SERPINE2, SGK1, SLC24A3, SLC27A6, SPINT2, SPON1, STAR, TMEM158, TPD52L1,
TRD, TRDV3, TRIB2, TRIM2, VTCN1, WNT5A, WT1

Decreased expression (18):
- ANP32A (acidic nuclear phosphoprotein 32 family member A)
- AP1S1 (adaptor related protein complex 1 subunit sigma 1)
- BEX1 (brain expressed X-linked 1)
- BST2 (bone marrow stromal cell antigen 2)
- CDC123 (cell division cycle 123)
- COL9A3 (collagen type IX alpha 3 chain)
- GLS (glutaminase)
- GNAS (GNAS complex locus)
- GRB14 (growth factor receptor bound protein 14)
- JPT1 (Jupiter microtubule associated homolog 1)
- MAPKAPK3 (MAPK activated protein kinase 3)
- PFN2 (profilin 2)
- PLAC8 (placenta associated 8)
- RPL27A (ribosomal protein L27a)
- RPS11 (ribosomal protein S11)
- TSPAN3 (tetraspanin 3)
- TSPAN8 (tetraspanin 8)
- VAT1 (vesicle amine transport 1)

Gene list: BRD-K90259198_-666_HEPG2_6.0_h_10.0_um
